CPC006 A673 6H-BRD-K53414658-10.0
Homo sapiens, Enrichr library LINCS L1000 Chem Pert

Set type: genes differentially expressed after treatment with a drug or compound
Resource: https://clue.io/

Up-regulated or higher (87):
AAK1 ABCA5 ABCA6 ACKR4 AFF1 AKAP13 AKT3 ALDH18A1 APOC4 ARHGEF6 ASGR2 ASH1L ATG4A BRCA2 BTN2A1 CA3 CACYBP CAPN9 CBFA2T2 CCNB1 CD247 CENPN CEP57 CHERP CIB2
CLPX CMAS CNOT4 COQ6 COX7B CPNE3 CRBN CREB1 CSPG5 DCAF11 DIMT1 DLGAP4 DNAI2 DNAJC9 DNM1L DNTTIP2 DPY19L2P2 DSG2 EHD1 EIF4B ERVMER34-1 GNB5 GPRASP3 HADHA HEBP1
HEY1 HLF HLTF HS2ST1 IDUA INTS9 ITGB3BP KLF3-AS1 KNOP1 LINC00574 MAP4K5 MYLK NAV2 NAXD NMT1 NOTCH1 NPY6RP OPRM1 P2RY14 PKLR PLXND1 PNOC PPP1R9A PRKD3 PSG6
PYY QTGAL RFPL2 RFX1 RNASEH2A SLC26A1 SLC38A6 STX1A TADA3 TMT1A TNPO2 VAV3

Down-regulated or lower (85):
- ABHD2 (abhydrolase domain containing 2, acylglycerol lipase)
- ACOX1 (acyl-CoA oxidase 1)
- ADCY9 (adenylate cyclase 9)
- ALG12 (ALG12 alpha-1,6-mannosyltransferase)
- ANP32A (acidic nuclear phosphoprotein 32 family member A)
- APBA1 (amyloid beta precursor protein binding family A member 1)
- ARHGAP22 (Rho GTPase activating protein 22)
- ARHGEF2 (Rho/Rac guanine nucleotide exchange factor 2)
- ARID1A (AT-rich interaction domain 1A)
- ARL4A (ARF like GTPase 4A)
- ASS1 (argininosuccinate synthase 1)
- ATP2A3 (ATPase sarcoplasmic/endoplasmic reticulum Ca2+ transporting 3)
- ATP2B1 (ATPase plasma membrane Ca2+ transporting 1)
- ATXN7L1 (ataxin 7 like 1)
- BHLHE40 (basic helix-loop-helix family member e40)
- BMP10 (bone morphogenetic protein 10)
- BUB1 (BUB1 mitotic checkpoint serine/threonine kinase)
- C1orf35 (chromosome 1 open reading frame 35)
- CA4 (carbonic anhydrase 4)
- CAD (carbamoyl-phosphate synthetase 2, aspartate transcarbamylase, and dihydroorotase)
- CALCRL (calcitonin receptor like receptor)
- CAPNS1 (calpain small subunit 1)
- CAPRIN1 (cell cycle associated protein 1)
- CCDC7 (coiled-coil domain containing 7)
- CCR1 (C-C motif chemokine receptor 1)
- CDK10 (cyclin dependent kinase 10)
- CEP290 (centrosomal protein 290)
- CEP57 (centrosomal protein 57)
- CHMP1B (charged multivesicular body protein 1B)
- CHPT1 (choline phosphotransferase 1)
- CLCNKB (chloride voltage-gated channel Kb)
- CLDN15 (claudin 15)
- CLDN7 (claudin 7)
- CLPP (caseinolytic mitochondrial matrix peptidase proteolytic subunit)
- CPN2 (carboxypeptidase N subunit 2)
- CPS1 (carbamoyl-phosphate synthase 1)
- CYP2R1 (cytochrome P450 family 2 subfamily R member 1)
- DAP (death associated protein)
- DHRS7 (dehydrogenase/reductase 7)
- DNAJB5 (DnaJ heat shock protein family (Hsp40) member B5)
- DPP6 (dipeptidyl peptidase like 6)
- DTNA (dystrobrevin alpha)
- ECEL1 (endothelin converting enzyme like 1)
- EDA (ectodysplasin A)
- EID1 (EP300 interacting inhibitor of differentiation 1)
- ELAVL2 (ELAV like RNA binding protein 2)
- ENC1 (ectodermal-neural cortex 1)
- EPS15 (epidermal growth factor receptor pathway substrate 15)
- EPS8 (EGFR pathway substrate 8, signaling adaptor)
- ERG28 (ergosterol biosynthesis 28 homolog)
- FAM149B1 (family with sequence similarity 149 member B1)
- FN1 (fibronectin 1)
- GPR137 (G protein-coupled receptor 137)
- GTF3C2 (general transcription factor IIIC subunit 2)
- HAVCR1 (hepatitis A virus cellular receptor 1)
- HDAC6 (histone deacetylase 6)
- HFE (homeostatic iron regulator)
- HIP1R (huntingtin interacting protein 1 related)
- HTR3A (5-hydroxytryptamine receptor 3A)
- IFT74 (intraflagellar transport 74)
- IL13RA1 (interleukin 13 receptor subunit alpha 1)
- ISG20L2 (interferon stimulated exonuclease gene 20 like 2)
- ITGB3 (integrin subunit beta 3)
- KCNJ16 (potassium inwardly rectifying channel subfamily J member 16)
- LGI1 (leucine rich glioma inactivated 1)
- MTCL1 (microtubule crosslinking factor 1)
- NFE2L2 (NFE2 like bZIP transcription factor 2)
- NPBWR2 (neuropeptides B and W receptor 2)
- NPRL3 (NPR3 like, GATOR1 complex subunit)
- PMP22 (peripheral myelin protein 22)
- PPAN (peter pan homolog)
- PPP1CA (protein phosphatase 1 catalytic subunit alpha)
- PRAF2 (PRA1 domain family member 2)
- PTPRF (protein tyrosine phosphatase receptor type F)
- RC3H2 (ring finger and CCCH-type domains 2)
- SH3BP5 (SH3 domain binding protein 5)
- SMAD3 (SMAD family member 3)
- ST3GAL6 (ST3 beta-galactoside alpha-2,3-sialyltransferase 6)
- STXBP1 (syntaxin binding protein 1)
- TBC1D1 (TBC1 domain family member 1)
- TIMM9 (translocase of inner mitochondrial membrane 9)
- TOX4 (TOX high mobility group box family member 4)
- TRIB1 (tribbles pseudokinase 1)
- TRIM38 (tripartite motif containing 38)
- WASHC3 (WASH complex subunit 3)
